Gene set: CPC006 A375 24H-tipifarnib-p2-10.0
Species: Homo sapiens
Database: Enrichr library LINCS L1000 Chem Pert
Set type: genes differentially expressed after treatment with a drug or compound
Resource: https://clue.io/

Up-regulated or higher (45):
- KCND3 (potassium voltage-gated channel subfamily D member 3)
- EI24 (EI24 autophagy associated transmembrane protein)
- YME1L1 (YME1 like 1 ATPase)
- PPP1R14B (protein phosphatase 1 regulatory inhibitor subunit 14B)
- CA3 (carbonic anhydrase 3)
- TBC1D1 (TBC1 domain family member 1)
- CDHR1 (cadherin related family member 1)
- APOE (apolipoprotein E)
- TMT1A (thiol methyltransferase 1A)
- NPDC1 (neural proliferation, differentiation and control 1)
- ABCE1 (ATP binding cassette subfamily E member 1)
- DTL (denticleless E3 ubiquitin protein ligase adapter)
- DYNLT3 (dynein light chain Tctex-type 3)
- IFT122 (intraflagellar transport 122)
- FOXI1 (forkhead box I1)
- RBKS (ribokinase)
- OPRM1 (opioid receptor mu 1)
- GNL3L (G protein nucleolar 3 like)
- ODR4 (odr-4 GPCR localization factor homolog)
- PRAF2 (PRA1 domain family member 2)
- IGF1R (insulin like growth factor 1 receptor)
- IQCK (IQ motif containing K)
- KRT31 (keratin 31)
- CCND2 (cyclin D2)
- KLHL20 (kelch like family member 20)
- ITGB1BP1 (integrin subunit beta 1 binding protein 1)
- FAM163A (family with sequence similarity 163 member A)
- AASS (aminoadipate-semialdehyde synthase)
- SLC26A1 (solute carrier family 26 member 1)
- ARID4B (AT-rich interaction domain 4B)
- OGFRL1 (opioid growth factor receptor like 1)
- CYP4A11 (cytochrome P450 family 4 subfamily A member 11)
- DUSP22 (dual specificity phosphatase 22)
- NABP1 (nucleic acid binding protein 1)
- IFT74 (intraflagellar transport 74)
- PNOC (prepronociceptin)
- PKP3 (plakophilin 3)
- TGFBR2 (transforming growth factor beta receptor 2)
- NR1H2 (nuclear receptor subfamily 1 group H member 2)
- CNDP2 (carnosine dipeptidase 2)
- CBLL1 (Cbl proto-oncogene like 1)
- L1CAM (L1 cell adhesion molecule)
- P4HA2 (prolyl 4-hydroxylase subunit alpha 2)
- IGHM (immunoglobulin heavy constant mu)
- WASHC3 (WASH complex subunit 3)

Down-regulated or lower (23):
STX4, IGFBP2, BCLAF1, HES1, ATP6V1D, GCAT, CNOT4, ARHGAP22, RRN3, CACNB1, CDKN2D, NOP14-AS1, BCAT1, FOXG1, KLHL21, ATP9A, COL19A1, GM2A, ATXN1, EPHA3, BICD2, CDK5RAP3, LSM14A
